BRD-K25878187
Homo sapiens, Harmonizome dataset LINCS L1000 CMAP Chemical Perturbation Consensus Signatures

Set type: small molecule perturbation
Association: gene-small molecule associations by differential expression of gene following small molecule perturbation
Measurement: gene expression by L1000 assay

Increased expression (249):
HFE, TWIST1, ZNF652, MFSD11, NCALD, PRKAG1, IRAK4, SEC24C, CTSC, PRPS2, MCUR1, IGF2BP3, PMVK, PPCS, ZNF785, AMH, MXD4, CARHSP1, CFH, LIMS3, EN2, ACSF2, GCFC2, ABCA3, ACADS,
FAM3A, CHRNA6, PMCH, OR1G1, NPPC, MAPK8IP3, ARHGEF3, CSTF2T, TMEM165, ZNF701, OPRPN, TUSC3, TNFRSF8, ZIC1, TRAPPC3, LAGE3, GNG10, MRPL52, TMBIM4, C1GALT1C1, VCPKMT, ANGEL2, LPAR1, HAUS7, C17orf75,
CCNJL, THRB, FARS2, ZNF839, FAM149B1, THG1L, RNF170, ELAC2, LYRM9, FPGT, ING4, CCIN, ANKRD40, NUP43, TTC23, BEGAIN, IKBKG, NAA10, FEZ2, CX3CL1, LPAR2, BCL7C, GPR15, P3H4, ZNF212,
ZNF226, HCCS, NFIB, KLHL27, ZNF14, ADAMTSL4, SLC10A3, AAGAB, CHST5, TNFRSF4, RNASE1, CRTC1, RORC, PLA2G4A, INVS, INSL6, SLC15A1, NPFFR1, DEPDC1B, SIVA1, CPS1, MFAP4, POLG2, TRMT2B, FASTK,
DGCR6L, MKS1, PNMT, ZNF573, PTHLH, IGFLR1, POGLUT2, PCDHGB5, MBTD1, TMEM106C, P2RY6, CASP6, PAPSS2, GCC2, ZNF721, HADHA, NHLRC2, FBXL15, KLHDC4, PCDHA9, TIAM2, BATF, AGGF1, ZFP30, VPS72,
GHR, CBX3, ZNF362, INPP5B, LSM5, SNRNP35, CD34, VSIG10, ZNF205-AS1, NT5M, CHRNB4, NDUFA9, ZNF770, SLC19A3, YTHDC2, FRG1, DHX58, COX11, ZW10, RHBG, APEX2, UBQLN2, CHAT, PSMB10, FGF18,
GPR173, SCNN1B, LZTFL1, MCTS1, ZNF586, PTPN2, ETV1, ERVMER34-1, CIRBP, TM4SF20, UNKL, ANPEP, ADAT1, RNF24, CGA, CLIC2, IL17RC, AKT1, C1QL1, CYP26B1, SI, RAB21, NVL, IER3IP1, NME6,
TAOK1, ZNF771, TWF2, ATP9A, OR3A3, AGA, GOLM1, C1orf50, HSPBAP1, DNASE1L2, TRADD, RHOC, SLC25A24, PLAGL1, TIA1, LRCH3, IFT20, OGFOD3, MPDZ, EVA1B, TBC1D15, NAP1L1, IFI35, PAEP, CAMK1D,
FMR1, ZFYVE16, PGRMC1, VKORC1, PXMP2, GFOD1, CASP8, TPBG, MAGOHB, CLEC3B, ANXA7, NUP42, LACTB2, FANCE, RPAIN, UNC119, BCL3, ZMYM1, DNASE1, TRAF4, TMEM208, YIPF4, TEX264, H1-10, DNAJC12,
HEMK1, DUS2, REX1BD, ZNF821, GUSB, RUSF1, SRD5A3, SDF2, FKBP14, BCAS3, SPTBN4, TOR3A, NEK7, ACKR3, B9D2, SDF4, TMEM62, ADAM12, LTBP4, DBF4B, PHTF2, SGCE, TREX2, ARMCX3

Decreased expression (196):
AARS1 CAMSAP1 RRP1B IRF6 HMGB1 SLC7A1 RSU1 KLHL21 CAPN1 RRAGA ST3GAL6 KANK1 FOCAD EPHA2 SRRM1 CD33 RASGRP3 IQGAP1 EPHX2 MCM10 GSPT1 FARP1 CD74 STK24 GYS1
TESMIN TARDBP ARHGAP1 CYFIP1 BCL11A ATF7IP NUP155 TADA2A FAU CPAP MNDA ZNF106 MALT1 DHX57 JAG1 UBE2Q1 P4HA2 ACTL6B COPS2 AGPAT1 GFPT1 GMPR2 ILF3 TRIP12 NUP133
KDM1A GM2A GNAS REEP2 ABCB6 SLC7A5 LINC01963 PSME3 CSDE1 DYSF PPP2CB SYN3 KRT6A ZNF710 IFI30 IL1RN PGD SLC14A1 CNN1 PLN DNAAF5 AP3B2 SLC22A3 GOT2 SLC4A1
KRT13 PARD3 ALDH3A2 TOP1 S100A14 SORBS1 KCNAB2 RPN2 PROSER1 SMG5 CPA3 TULP4 MEN1 PNOC PPP4R3A CYP26A1 PRMT5 FCER1G GNG3 MAPK6 SIRAL2 NAA50 CRMP1 RXRA CTNND1
FBXO42 MAPRE1 IRF8 EREG RERGL RCL1 ZNF34 R3HDM1 PRUNE1 CDH1 AKR1B1 TFDP1 CLDN10 UBE4B ASMTL ESD CDC25A CD207 OSBPL10 ADAM19 SF3B2 VSNL1 MPP1 MDH2 PLAA
TBC1D1 KCNB1 SLC1A1 CLTCL1 HLA-DRB1 NIPAL3 HSD17B6 ARPC1A LRRC59 MYCBP2 LASP1 QDPR GCN1 CTSB AQR CSNK2A1 SSRP1 UBAC1 GDF15 HLA-E SNTB1 CASC3 CDK8 LTA4H PCSK2
PUM3 NPTN TADA3 STX3 GCLC YBX1 LARP1 TM9SF2 NCAPD2 FCN1 RUVBL2 IL2RB LHFPL6 CX3CR1 ATP5F1B EIF4G3 NID1 DPP3 SPTBN5 PIK3CD CAPRIN1 COL4A1 CHD7 APBB1IP ACTA1
RPS28 MTREX SAMHD1 LTBP1 PKD1P1 PSME1 WDR1 CYBB LRPPRC THBS4 RAB3B BBS1 STRAP FOXE3 NOC2L CSNK1A1 EGOT HIGD2A ANKRD27 ST7 EIF6
